# LJP006 HME1 24H-PI-103-10

Organism: Homo sapiens
Source: Enrichr library LINCS L1000 Chem Pert
Set type: genes differentially expressed after treatment with a drug or compound
Resource: https://clue.io/

Up-regulated or higher (130):
- LAMA3 (laminin subunit alpha 3)
- CSTB (cystatin B)
- RIOK3 (RIO kinase 3)
- HBP1 (HMG-box transcription factor 1)
- GULP1 (GULP PTB domain containing engulfment adaptor 1)
- CTSB (cathepsin B)
- OGT (O-linked N-acetylglucosamine (GlcNAc) transferase)
- GRN (granulin precursor)
- ABCA1 (ATP binding cassette subfamily A member 1)
- GSN (gelsolin)
- LTA4H (leukotriene A4 hydrolase)
- CHPT1 (choline phosphotransferase 1)
- PLEKHA5 (pleckstrin homology domain containing A5)
- DNAJB2 (DnaJ heat shock protein family (Hsp40) member B2)
- CHMP1B (charged multivesicular body protein 1B)
- CAMLG (calcium modulating ligand)
- RNASET2 (ribonuclease T2)
- DDX3Y (DEAD-box helicase 3 Y-linked)
- LETMD1 (LETM1 domain containing 1)
- APOD (apolipoprotein D)
- SOX4 (SRY-box transcription factor 4)
- CHI3L1 (chitinase 3 like 1)
- RETREG2 (reticulophagy regulator family member 2)
- IGF1R (insulin like growth factor 1 receptor)
- N4BP2L1 (NEDD4 binding protein 2 like 1)
- CST1 (cystatin SN)
- IRS1 (insulin receptor substrate 1)
- MAFF (MAF bZIP transcription factor F)
- TSC22D3 (TSC22 domain family member 3)
- FYN (FYN proto-oncogene, Src family tyrosine kinase)
- NR4A2 (nuclear receptor subfamily 4 group A member 2)
- PTHLH (parathyroid hormone like hormone)
- DUSP4 (dual specificity phosphatase 4)
- CTSK (cathepsin K)
- FNBP1 (formin binding protein 1)
- HLA-E (major histocompatibility complex, class I, E)
- IGF2BP2 (insulin like growth factor 2 mRNA binding protein 2)
- WDR19 (WD repeat domain 19)
- ABCG1 (ATP binding cassette subfamily G member 1)
- ZNF277 (zinc finger protein 277)
- LEPR (leptin receptor)
- GABARAPL1 (GABA type A receptor associated protein like 1)
- RABGAP1L (RAB GTPase activating protein 1 like)
- EGFR (epidermal growth factor receptor)
- SGK1 (serum/glucocorticoid regulated kinase 1)
- MGLL (monoglyceride lipase)
- USP6NL (USP6 N-terminal like)
- GPX4 (glutathione peroxidase 4)
- BBLN (bublin coiled coil protein)
- CALB1 (calbindin 1)
- AREG (amphiregulin)
- RGS5 (regulator of G protein signaling 5)
- RB1CC1 (RB1 inducible coiled-coil 1)
- RNMT (RNA guanine-7 methyltransferase)
- EIF4B (eukaryotic translation initiation factor 4B)
- CELF2 (CUGBP Elav-like family member 2)
- ATP9A (ATPase phospholipid transporting 9A)
- LAMP2 (lysosome associated membrane protein 2)
- DKK3 (dickkopf Wnt signaling pathway inhibitor 3)
- TPP1 (tripeptidyl peptidase 1)
- RAB29 (RAB29, member RAS oncogene family)
- ITPR3 (inositol 1,4,5-trisphosphate receptor type 3)
- SDCBP (syndecan binding protein)
- TFPI (tissue factor pathway inhibitor)
- NUPR1 (nuclear protein 1, transcriptional regulator)
- VAT1 (vesicle amine transport 1)
- MAPRE2 (microtubule associated protein RP/EB family member 2)
- IDS (iduronate 2-sulfatase)
- SQSTM1 (sequestosome 1)
- CSNK2A2 (casein kinase 2 alpha 2)
- MZT2A (mitotic spindle organizing protein 2A)
- DIAPH2 (diaphanous related formin 2)
- SAT1 (spermidine/spermine N1-acetyltransferase 1)
- COQ8A (coenzyme Q8A)
- GJA1 (gap junction protein alpha 1)
- EFHC1 (EF-hand domain containing 1)
- SNHG32 (small nucleolar RNA host gene 32)
- WDR45 (WD repeat domain 45)
- FTH1 (ferritin heavy chain 1)
- NAP1L1 (nucleosome assembly protein 1 like 1)
- CD55 (CD55 molecule (Cromer blood group))
- EIF2S3 (eukaryotic translation initiation factor 2 subunit gamma)
- RPL36 (ribosomal protein L36)
- SFRP4 (secreted frizzled related protein 4)
- TIMP2 (TIMP metallopeptidase inhibitor 2)
- MAGEA3 (MAGE family member A3)
- DMD (dystrophin)
- KLHL21 (kelch like family member 21)
- VNN1 (vanin 1)
- PLCB4 (phospholipase C beta 4)
- MXI1 (MAX interactor 1, dimerization protein)
- GCC2 (GRIP and coiled-coil domain containing 2)
- TNFSF10 (TNF superfamily member 10)
- SPATA20 (spermatogenesis associated 20)
- CTSS (cathepsin S)
- LMBRD1 (LMBR1 domain containing 1)
- NBR1 (NBR1 autophagy cargo receptor)
- ATF3 (activating transcription factor 3)
- MME (membrane metalloendopeptidase)
- EIF3F (eukaryotic translation initiation factor 3 subunit F)
- FXR1 (FMR1 autosomal homolog 1)
- HDAC9 (histone deacetylase 9)
- EIF3E (eukaryotic translation initiation factor 3 subunit E)
- ANK3 (ankyrin 3)
- HES1 (hes family bHLH transcription factor 1)
- CFD (complement factor D)
- MMP12 (matrix metallopeptidase 12)
- NPC1 (NPC intracellular cholesterol transporter 1)
- BTG1 (BTG anti-proliferation factor 1)
- ANXA1 (annexin A1)
- IGF2R (insulin like growth factor 2 receptor)
- GPM6A (glycoprotein M6A)
- OPTN (optineurin)
- FOXO4 (forkhead box O4)
- POLR1D (RNA polymerase I and III subunit D)
- IRS2 (insulin receptor substrate 2)
- NOP53 (NOP53 ribosome biogenesis factor)
- FAXDC2 (fatty acid hydroxylase domain containing 2)
- AMFR (autocrine motility factor receptor)
- CDKN1C (cyclin dependent kinase inhibitor 1C)
- MAGEA6 (MAGE family member A6)
- LAMC2 (laminin subunit gamma 2)
- H2AC25 (H2A clustered histone 25)
- RELN (reelin)
- ABCC1 (ATP binding cassette subfamily C member 1 (ABCC1 blood group))
- CREBL2 (cAMP responsive element binding protein like 2)
- IFITM1 (interferon induced transmembrane protein 1)
- MYO1D (myosin ID)
- IGBP1 (immunoglobulin binding protein 1)
- SOD2 (superoxide dismutase 2)

Down-regulated or lower (148):
- ACSL1 (acyl-CoA synthetase long chain family member 1)
- ADI1 (acireductone dioxygenase 1)
- AQP3 (aquaporin 3 (Gill blood group))
- ASF1B (anti-silencing function 1B histone chaperone)
- ASNS (asparagine synthetase (glutamine-hydrolyzing))
- ATAD2 (ATPase family AAA domain containing 2)
- ATP5MC1 (ATP synthase membrane subunit c locus 1)
- AURKA (aurora kinase A)
- AUTS2 (activator of transcription and developmental regulator AUTS2)
- BIRC5 (baculoviral IAP repeat containing 5)
- BNIP3 (BCL2 interacting protein 3)
- BUB1 (BUB1 mitotic checkpoint serine/threonine kinase)
- CCL19 (C-C motif chemokine ligand 19)
- CCNA2 (cyclin A2)
- CCNF (cyclin F)
- CD69 (CD69 molecule)
- CDC20 (cell division cycle 20)
- CDC25A (cell division cycle 25A)
- CDC42 (cell division cycle 42)
- CDC45 (cell division cycle 45)
- CDC6 (cell division cycle 6)
- CDCA3 (cell division cycle associated 3)
- CDCA8 (cell division cycle associated 8)
- CDK1 (cyclin dependent kinase 1)
- CDK2 (cyclin dependent kinase 2)
- CDKN3 (cyclin dependent kinase inhibitor 3)
- CENPA (centromere protein A)
- CENPE (centromere protein E)
- CENPF (centromere protein F)
- CENPU (centromere protein U)
- CEP55 (centrosomal protein 55)
- CHEK2 (checkpoint kinase 2)
- CKS1B (CDC28 protein kinase regulatory subunit 1B)
- CKS2 (CDC28 protein kinase regulatory subunit 2)
- CNN3 (calponin 3)
- CRABP2 (cellular retinoic acid binding protein 2)
- CSRP2 (cysteine and glycine rich protein 2)
- DDIT4 (DNA damage inducible transcript 4)
- DDX39A (DExD-box helicase 39A)
- DEPDC1 (DEP domain containing 1)
- DLGAP5 (DLG associated protein 5)
- DNAJC9 (DnaJ heat shock protein family (Hsp40) member C9)
- DTL (denticleless E3 ubiquitin protein ligase adapter)
- EBP (EBP cholestenol delta-isomerase)
- EFNB2 (ephrin B2)
- ELAVL1 (ELAV like RNA binding protein 1)
- ELOVL6 (ELOVL fatty acid elongase 6)
- ESPL1 (extra spindle pole bodies like 1, separase)
- EXO1 (exonuclease 1)
- EXOSC8 (exosome component 8)
- EZH2 (enhancer of zeste 2 polycomb repressive complex 2 subunit)
- FBXO5 (F-box protein 5)
- FEN1 (flap structure-specific endonuclease 1)
- FOXM1 (forkhead box M1)
- GABRE (gamma-aminobutyric acid type A receptor subunit epsilon)
- GATA3 (GATA binding protein 3)
- GINS1 (GINS complex subunit 1)
- GINS2 (GINS complex subunit 2)
- GTSE1 (G2 and S-phase expressed 1)
- H2AX (H2A.X variant histone)
- HACD3 (3-hydroxyacyl-CoA dehydratase 3)
- HMGB1 (high mobility group box 1)
- HMMR (hyaluronan mediated motility receptor)
- HSPH1 (heat shock protein family H (Hsp110) member 1)
- ICMT (isoprenylcysteine carboxyl methyltransferase)
- IGL (immunoglobulin lambda locus)
- KDELR3 (KDEL endoplasmic reticulum protein retention receptor 3)
- KIF15 (kinesin family member 15)
- KIF18B (kinesin family member 18B)
- KIF20A (kinesin family member 20A)
- KIF23 (kinesin family member 23)
- KPNA2 (karyopherin subunit alpha 2)
- LMNB1 (lamin B1)
- LRRC59 (leucine rich repeat containing 59)
- LSM4 (LSM4 homolog, U6 small nuclear RNA and mRNA degradation associated)
- MAD2L1 (mitotic arrest deficient 2 like 1)
- MCAM (melanoma cell adhesion molecule)
- MCM10 (minichromosome maintenance 10 replication initiation factor)
- MCM3 (minichromosome maintenance complex component 3)
- MCM4 (minichromosome maintenance complex component 4)
- MCM5 (minichromosome maintenance complex component 5)
- MCM6 (minichromosome maintenance complex component 6)
- MELK (maternal embryonic leucine zipper kinase)
- MKI67 (marker of proliferation Ki-67)
- MYBL1 (MYB proto-oncogene like 1)
- MYCBP (MYC binding protein)
- NCAPG (non-SMC condensin I complex subunit G)
- NCAPG2 (non-SMC condensin II complex subunit G2)
- NCAPH (non-SMC condensin I complex subunit H)
- NDC80 (NDC80 kinetochore complex component)
- NEIL3 (nei like DNA glycosylase 3)
- NEK2 (NIMA related kinase 2)
- NET1 (neuroepithelial cell transforming 1)
- NME1 (NME/NM23 nucleoside diphosphate kinase 1)
- NPY (neuropeptide Y)
- NUSAP1 (nucleolar and spindle associated protein 1)
- PARP2 (poly(ADP-ribose) polymerase 2)
- PBK (PDZ binding kinase)
- PCLAF (PCNA clamp associated factor)
- PCNA (proliferating cell nuclear antigen)
- PHGDH (phosphoglycerate dehydrogenase)
- PLK1 (polo like kinase 1)
- POLE2 (DNA polymerase epsilon 2, accessory subunit)
- RACGAP1 (Rac GTPase activating protein 1)
- RAD51 (RAD51 recombinase)
- RAD51C (RAD51 paralog C)
- RANBP1 (RAN binding protein 1)
- RBX1 (ring-box 1)
- RFC3 (replication factor C subunit 3)
- RFC4 (replication factor C subunit 4)
- RFC5 (replication factor C subunit 5)
- RNASEH2A (ribonuclease H2 subunit A)
- RPA3 (replication protein A3)
- RRM2 (ribonucleotide reductase regulatory subunit M2)
- SDF2L1 (stromal cell derived factor 2 like 1)
- SHCBP1 (SHC binding and spindle associated 1)
- SKP2 (S-phase kinase associated protein 2)
- SLC16A3 (solute carrier family 16 member 3)
- SMC2 (structural maintenance of chromosomes 2)
- SNRPG (small nuclear ribonucleoprotein polypeptide G)
- SPC25 (SPC25 component of NDC80 kinetochore complex)
- SPTSSA (serine palmitoyltransferase small subunit A)
- SRSF3 (serine and arginine rich splicing factor 3)
- SRSF7 (serine and arginine rich splicing factor 7)
- STMN1 (stathmin 1)
- SUB1 (SUB1 regulator of transcription)
- SUV39H1 (SUV39H1 histone lysine methyltransferase)
- TACC3 (transforming acidic coiled-coil containing protein 3)
- TIPIN (TIMELESS interacting protein)
- TK1 (thymidine kinase 1)
- TMPO (thymopoietin)
- TNC (tenascin C)
- TOP2A (DNA topoisomerase II alpha)
- TPX2 (TPX2 microtubule nucleation factor)
- TRIP13 (thyroid hormone receptor interactor 13)
- TSPAN13 (tetraspanin 13)
- TTK (TTK protein kinase)
- TUBG1 (tubulin gamma 1)
- TWF1 (twinfilin actin binding protein 1)
- TYMS (thymidylate synthetase)
- UAP1 (UDP-N-acetylglucosamine pyrophosphorylase 1)
- UBE2C (ubiquitin conjugating enzyme E2 C)
- UBE2S (ubiquitin conjugating enzyme E2 S)
- USP13 (ubiquitin specific peptidase 13)
- VRK1 (VRK serine/threonine kinase 1)
- YKT6 (YKT6 vesicular SNARE protein)
- ZWILCH (zwilch kinetochore protein)
- ZWINT (ZW10 interacting kinetochore protein)
